# NECTIN1

Organism: Homo sapiens
Source: Harmonizome dataset LINCS L1000 CMAP CRISPR Knockout Consensus Signatures
Set type: gene perturbation
Association: gene-gene associations by differential expression of gene A following perturbation of gene B
Measurement: gene expression by L1000 assay

Increased expression (249):
MAGEA3, CHEK2, PI3, S100A7, MAGEA12, IFI27, DEFB1, SPRR2B, PRAME, IKBKE, AKR1B10, CLTB, CDCA4, CXCL8, DKK1, SPRR3, ATF3, SPRR1B, XIC, POSTN, SYNGR3, ISG15, SPINK1, COL6A1, SPRR1A,
SPINK5, KRT6A, MX2, STC1, F2RL1, GPX2, KRT6B, S100A10, MAP4K4, SMC1A, BST2, MAGEA1, RHCG, IGF2BP3, AHSA1, SLPI, CAPN3, LGALS3BP, MT2A, ARHGAP32, TFPI2, HSPH1, SERPINB3, ISG20, FABP5,
SERPINB2, TRIM29, HERPUD1, ADAMTS1, TNFAIP3, MAL, NPEPL1, IGF2BP2, SERPINB4, GCNT3, ADM, SAT1, IL1R2, IFIT3, TCN1, LY6D, PUDP, GPRC5A, KRT5, PLAUR, SMAGP, RGS4, COL1A1, ACOT7, DDX21,
OXA1L, FSTL1, IGSF3, C1S, DEFB4A, GAPDH, JPT1, SPATS2L, KCNJ15, BIRC3, ERAP2, FN1, KLK13, PLAT, SGK1, OASL, TSPAN3, GALNT12, CRABP1, AHCYL2, GPI, TNFAIP2, NLRP2, NEAT1, PABPC3,
GCH1, MT1HL1, TAC1, TNFRSF10B, ZRSR2, PMEL, DDIT3, AHNAK, KDM6A, OAS1, HOXB7, MT1H, C3, FNDC3B, PIM1, LAMA2, PARP12, RHOF, KRT17, HAL, TPBG, HLA-B, DMD, SLC6A14, KLK12,
GABARAPL1, MUC5AC, COL6A3, HMOX1, ARL14, MALT1, LRRFIP1, XAF1, PLS3, ATP6V1D, AK4, KRT13, AKAP12, S100A2, HSPD1, PIGP, USP9X, CRNN, RBM34, IL6, VDAC2, IFIT1, CNOT4, PIK3CD, ANXA2P2,
CTSE, KLF2, CALB1, SLC39A14, AHNAK2, MICB, LAMC2, VILL, KIF2C, SFRP1, SQSTM1, CTSV, COL1A2, MYO1C, SERPINB8, SERPINH1, TATDN2, HSP90AA1, NT5E, RRAGD, IVL, UPF3B, EIF4A3, L1CAM, SNRPD3,
ASAP1, RELB, PITX3, DCPS, CFDP1, KLK10, MCM2, GRB10, SVEP1, KRT16, LIF, RRP12, MEG3, FMO1, PSMB7, SLC43A1, LMO2, MAGEA10, THBS2, RRAS2, ALDH3B1, IRF4, SP110, TICAM1, CLIC3,
SLC35A2, OCRL, TMPRSS11D, FGF1, NDN, ELF1, PRPH, TNFSF13, MT1G, KLF4, MSX1, CRCT1, TUG1, WARS1, IFITM1, TWF2, MMP11, TCTA, FDX1, VSNL1, IRF1, FERMT1, LAD1, PDE8A, IL1RN,
HERC5, LAMB3, CHMP2A, AATF, SYNGR2, OXTR, STC2, BTG3, AEN, ARL4D, ZNF185, STAT1, LYPD3, PKP1, IGBP1, JUP, FAM222B, TPX2, PRRG1, POU2AF1, NOP16, SAMD9, CASP7, TYR

Decreased expression (249):
AZGP1, WDR7, MAP7, SSBP2, RPS4Y1, CHI3L1, SCGB1D2, ID4, DNAJC12, RTN1, ESR1, PID1, KCND3, TPSAB1, ARHGAP29, CD52, MT1M, SCGB2A2, TBC1D9, HBD, CPA3, ADIRF, TMSB15A, FCER1A, NPTX2,
RNASE1, AKR1C3, HBB, FASN, SPRY1, LEPR, HOPX, DACH1, CD320, SPON1, ZFP36L1, NR2F1, HNMT, SPRED2, TSPAN13, DEGS1, PDLIM3, NFIB, AGR2, ARHGEF3, ZDHHC6, NFATC3, NEBL, SLC30A1, PLN,
GPM6A, LTF, CYP1B1, MSMB, TIMP3, APOD, ELOVL5, CADPS2, RGCC, KDM5D, GALNT6, STK26, SLC38A1, OSBPL10, PRG2, PLPP3, CALD1, HCRT, ALOX5, CPB1, COL11A1, SCRG1, OAZ3, TARP, CLDN3,
PBX1, GUCY1B1, CLC, PDGFC, INSIG1, SCN3A, ABAT, CCDC92, CP, SLC44A4, STON1, LDOC1, SORBS2, CYP39A1, CUX2, GAS1, COX7A1, ABCD3, CLU, PPA2, PRSS8, TM9SF3, FRZB, EPHX1, REEP1,
S100A8, CHRDL1, KLK2, SOX9, GIMAP6, DCLK1, CRIP2, GFAP, PRKAR2B, CLGN, ZNF423, PLA2G7, TGFBI, RAI2, MAMLD1, TIMP4, IGFBP2, PXDC1, PAGE4, GRIA2, PCK1, EIF1AY, TCF4, FCGR2B, DOCK4,
GALNT7, SLC39A8, TSPAN12, VEGFA, RPS6KA2, SLC14A1, CEP15, PYROXD1, PPP3CA, ADAM9, SRGN, ZBTB16, DCN, SRC, RRAGA, MLPH, MSMO1, PRKACB, GARS1, CHD9, IDH1, CYBRD1, EHF, MANSC1, PRDX2,
KAZN, SFRP4, MAP3K5, PLEKHF2, PTP4A2, PDE8B, COMP, RLIG1, ST18, MRTFB, DCAF10, TRPS1, GNMT, NEDD9, LSM2, JCHAIN, ADH1B, OSBPL8, PRUNE2, CPE, ST6GALNAC5, C1orf56, SCUBE2, PXMP2, IFT70A,
SCGB2A1, RHOB, ADCY2, PEA15, PLIN2, LPAR6, SDC2, HSD11B1, ANGPTL2, TOX3, TRIB2, NAPA, ARID1A, SRP9, MATN2, RAPSN, WT1, NUDT6, ERG, PCSK1, AQP9, CDS1, SLC26A2, KLHDC10, ZBTB18,
NLGN1, GLUL, APMAP, DIXDC1, INSM1, CNN3, BANK1, SH3BGRL, RLN2, CITED1, PPP1R3C, MRPL13, TCEAL9, ADIPOQ, PLA2G2A, IFT74, LST1, ECM2, SDC3, SEPTIN10, MED21, LMO3, PLEKHO1, MB, SLC1A1,
CRYM, AKR1B1, KIF5B, XYLT1, ADGRL4, SLC1A3, AGTR1, PBK, ARMCX1, CD1E, FCGR2A, KLF3-AS1, FXYD6, DDX3Y, GSTT1, FHL1, CTNND1, MS4A4A, TMPRSS4, PLAAT1, H1-10, CBFA2T3, CCL4, ITPR1

Link: https://ncbi.nlm.nih.gov/gene/5818
